# Dorzolamide (hydrochloride)_NCI-H23

Organism: Homo sapiens
Source: Harmonizome dataset Tahoe Therapeutics Tahoe 100M Perturbation Atlas
Set type: drug perturbation
Association: gene-drug perturbation associations by differential expression of gene following drug perturbation
Measurement: gene expression by RNA-seq

Dorzolamide (hydrochloride) perturbation in NCI-H23 cell line (Tahoe Therapeutics)

Increased expression (100):
- HSP90AB1 (heat shock protein 90 alpha family class B member 1)
- EEF2 (eukaryotic translation elongation factor 2)
- PABPC1 (poly(A) binding protein cytoplasmic 1)
- HSP90B1 (heat shock protein 90 beta family member 1)
- TPM3 (tropomyosin 3)
- NPM1 (nucleophosmin 1)
- UBC (ubiquitin C)
- ENO1 (enolase 1)
- RPL4 (ribosomal protein L4)
- OGA (O-GlcNAcase)
- SET (SET nuclear proto-oncogene)
- TOP2A (DNA topoisomerase II alpha)
- KTN1 (kinectin 1)
- GOLGA4 (golgin A4)
- PCBP2 (poly(rC) binding protein 2)
- YBX1 (Y-box binding protein 1)
- RPS27A (ribosomal protein S27a)
- EIF1 (eukaryotic translation initiation factor 1)
- CALM2 (calmodulin 2)
- VIM (vimentin)
- DNAJC5 (DnaJ heat shock protein family (Hsp40) member C5)
- XPO1 (exportin 1)
- EEF1A1 (eukaryotic translation elongation factor 1 alpha 1)
- HSPD1 (heat shock protein family D (Hsp60) member 1)
- ERO1A (endoplasmic reticulum oxidoreductase 1 alpha)
- RPS3 (ribosomal protein S3)
- HSP90AA1 (heat shock protein 90 alpha family class A member 1)
- RPS2 (ribosomal protein S2)
- SRRM1 (serine and arginine repetitive matrix 1)
- RBM39 (RNA binding motif protein 39)
- EIF3A (eukaryotic translation initiation factor 3 subunit A)
- KRT18 (keratin 18)
- RAB6A (RAB6A, member RAS oncogene family)
- CSDE1 (cold shock domain containing E1)
- RPS18 (ribosomal protein S18)
- CCT4 (chaperonin containing TCP1 subunit 4)
- TLN1 (talin 1)
- RPS8 (ribosomal protein S8)
- SNRNP200 (small nuclear ribonucleoprotein U5 subunit 200)
- EIF4B (eukaryotic translation initiation factor 4B)
- PRRC2C (proline rich coiled-coil 2C)
- PER1 (period circadian regulator 1)
- PDIA4 (protein disulfide isomerase family A member 4)
- KDM3A (lysine demethylase 3A)
- HNRNPA1 (heterogeneous nuclear ribonucleoprotein A1)
- SLC2A3 (solute carrier family 2 member 3)
- PTMA (prothymosin alpha)
- PKM (pyruvate kinase M1/2)
- RPL37A (ribosomal protein L37a)
- MYO6 (myosin VI)
- WDR45B (WD repeat domain 45B)
- HNRNPU (heterogeneous nuclear ribonucleoprotein U)
- SEPTIN7 (septin 7)
- ANP32E (acidic nuclear phosphoprotein 32 family member E)
- RPL5 (ribosomal protein L5)
- PREPL (prolyl endopeptidase like)
- AKAP9 (A-kinase anchoring protein 9)
- KIF5B (kinesin family member 5B)
- PPME1 (protein phosphatase methylesterase 1)
- TFG (trafficking from ER to golgi regulator)
- NAP1L1 (nucleosome assembly protein 1 like 1)
- YWHAG (tyrosine 3-monooxygenase/tryptophan 5-monooxygenase activation protein gamma)
- SF3B1 (splicing factor 3b subunit 1)
- NONO (non-POU domain containing octamer binding)
- SRRM2 (serine/arginine repetitive matrix 2)
- PALS2 (protein associated with LIN7 2, MAGUK p55 family member)
- RPL3 (ribosomal protein L3)
- GIGYF2 (GRB10 interacting GYF protein 2)
- RBM33 (RNA binding motif protein 33)
- RBM25 (RNA binding motif protein 25)
- RPL23 (ribosomal protein L23)
- TPI1 (triosephosphate isomerase 1)
- CALR (calreticulin)
- PRPF40A (pre-mRNA processing factor 40A)
- RPS12 (ribosomal protein S12)
- CKAP5 (cytoskeleton associated protein 5)
- HMGB2 (high mobility group box 2)
- EPRS1 (glutamyl-prolyl-tRNA synthetase 1)
- TOP2B (DNA topoisomerase II beta)
- B4GALT5 (beta-1,4-galactosyltransferase 5)
- ACBD3 (acyl-CoA binding domain containing 3)
- SRP54 (signal recognition particle 54)
- SUPT5H (SPT5 homolog, DSIF elongation factor subunit)
- UBA6 (ubiquitin like modifier activating enzyme 6)
- RNMT (RNA guanine-7 methyltransferase)
- CNBP (CCHC-type zinc finger nucleic acid binding protein)
- XRCC6 (X-ray repair cross complementing 6)
- DENR (density regulated re-initiation and release factor)
- HDGF (heparin binding growth factor)
- KMT2E (lysine methyltransferase 2E (inactive))
- RPL37 (ribosomal protein L37)
- LSM14A (LSM14A mRNA processing body assembly factor)
- RPL26 (ribosomal protein L26)
- SLC16A1 (solute carrier family 16 member 1)
- HLA-A (major histocompatibility complex, class I, A)
- ZFC3H1 (zinc finger C3H1-type containing)
- ESYT2 (extended synaptotagmin 2)
- PDIA6 (protein disulfide isomerase family A member 6)
- SRSF11 (serine and arginine rich splicing factor 11)
- DLGAP5 (DLG associated protein 5)

Decreased expression (100):
- AKAP12 (A-kinase anchoring protein 12)
- THSD4 (thrombospondin type 1 domain containing 4)
- OSMR (oncostatin M receptor)
- GAPDH (glyceraldehyde-3-phosphate dehydrogenase)
- ITPR2 (inositol 1,4,5-trisphosphate receptor type 2)
- GRAMD1B (GRAM domain containing 1B)
- YBX3 (Y-box binding protein 3)
- MTHFD1L (methylenetetrahydrofolate dehydrogenase (NADP+ dependent) 1 like)
- PDE10A (phosphodiesterase 10A)
- IGF1R (insulin like growth factor 1 receptor)
- IMMP2L (inner mitochondrial membrane peptidase subunit 2)
- KPNA4 (karyopherin subunit alpha 4)
- RIMS2 (regulating synaptic membrane exocytosis 2)
- HMGA2 (high mobility group AT-hook 2)
- HERC4 (HECT and RLD domain containing E3 ubiquitin protein ligase 4)
- VCL (vinculin)
- EXT1 (exostosin glycosyltransferase 1)
- EXOC4 (exocyst complex component 4)
- EIF4G3 (eukaryotic translation initiation factor 4 gamma 3)
- PHLDB2 (pleckstrin homology like domain family B member 2)
- RAD51B (RAD51 paralog B)
- TANC2 (tetratricopeptide repeat, ankyrin repeat and coiled-coil containing 2)
- TAS2R14 (taste 2 receptor member 14)
- NABP1 (nucleic acid binding protein 1)
- SMURF2 (SMAD specific E3 ubiquitin protein ligase 2)
- PDE4D (phosphodiesterase 4D)
- SEMA3C (semaphorin 3C)
- STAT1 (signal transducer and activator of transcription 1)
- PITPNC1 (phosphatidylinositol transfer protein cytoplasmic 1)
- FBXO11 (F-box protein 11)
- NCOA7 (nuclear receptor coactivator 7)
- PARP14 (poly(ADP-ribose) polymerase family member 14)
- CSGALNACT1 (chondroitin sulfate N-acetylgalactosaminyltransferase 1)
- ITGB1 (integrin subunit beta 1)
- EML4 (EMAP like 4)
- EGR1 (early growth response 1)
- MCL1 (MCL1 apoptosis regulator, BCL2 family member)
- DNAH14 (dynein axonemal heavy chain 14)
- EGFR (epidermal growth factor receptor)
- CDK17 (cyclin dependent kinase 17)
- AFF3 (ALF transcription elongation factor 3)
- PRH1 (proline rich protein HaeIII subfamily 1)
- NF1 (neurofibromin 1)
- ACTG1 (actin gamma 1)
- PNPT1 (polyribonucleotide nucleotidyltransferase 1)
- DOCK5 (dedicator of cytokinesis 5)
- FMNL2 (formin like 2)
- EIF2AK2 (eukaryotic translation initiation factor 2 alpha kinase 2)
- RNF213 (ring finger protein 213)
- GNB1 (G protein subunit beta 1)
- TRIO (trio Rho guanine nucleotide exchange factor)
- ELL2 (elongation factor for RNA polymerase II 2)
- ASAP1 (ArfGAP with SH3 domain, ankyrin repeat and PH domain 1)
- PTK2 (protein tyrosine kinase 2)
- AGAP1 (ArfGAP with GTPase domain, ankyrin repeat and PH domain 1)
- WNT2B (Wnt family member 2B)
- SENP6 (SUMO specific peptidase 6)
- FNDC3B (fibronectin type III domain containing 3B)
- PDLIM5 (PDZ and LIM domain 5)
- EHBP1 (EH domain binding protein 1)
- ERC1 (ELKS/RAB6-interacting/CAST family member 1)
- DENND5B (DENN domain containing 5B)
- ITGA2 (integrin subunit alpha 2)
- SLC4A7 (solute carrier family 4 member 7)
- ATXN1 (ataxin 1)
- SLC38A2 (solute carrier family 38 member 2)
- HIVEP2 (HIVEP zinc finger 2)
- PYGL (glycogen phosphorylase L)
- PLSCR1 (phospholipid scramblase 1)
- USP34 (ubiquitin specific peptidase 34)
- E2F3 (E2F transcription factor 3)
- NFE2L2 (NFE2 like bZIP transcription factor 2)
- BICD1 (BICD cargo adaptor 1)
- DOCK1 (dedicator of cytokinesis 1)
- ATG7 (autophagy related 7)
- GBE1 (1,4-alpha-glucan branching enzyme 1)
- SUPT3H (SPT3 homolog, SAGA and STAGA complex component)
- CCDC91 (coiled-coil domain containing 91)
- INTS6 (integrator complex subunit 6)
- AEBP2 (AE binding protein 2)
- PRKCE (protein kinase C epsilon)
- ATF6 (activating transcription factor 6)
- TFPI (tissue factor pathway inhibitor)
- IFI6 (interferon alpha inducible protein 6)
- PPP6R3 (protein phosphatase 6 regulatory subunit 3)
- RAB7A (RAB7A, member RAS oncogene family)
- SRGAP1 (SLIT-ROBO Rho GTPase activating protein 1)
- CUX1 (cut like homeobox 1)
- YAP1 (Yes1 associated transcriptional regulator)
- NHS (NHS actin remodeling regulator)
- PTPN12 (protein tyrosine phosphatase non-receptor type 12)
- ZFAND3 (zinc finger AN1-type containing 3)
- CRK (CRK proto-oncogene, adaptor protein)
- PMEPA1 (prostate transmembrane protein, androgen induced 1)
- SPRED2 (sprouty related EVH1 domain containing 2)
- WDR70 (WD repeat domain 70)
- CALD1 (caldesmon 1)
- STC1 (stanniocalcin 1)
- ZSWIM6 (zinc finger SWIM-type containing 6)
- ATP11A (ATPase phospholipid transporting 11A)
